# CPC008 A375 6H-ncgc00229600-01-10.0

Organism: Homo sapiens
Source: Enrichr library LINCS L1000 Chem Pert
Set type: genes differentially expressed after treatment with a drug or compound
Resource: https://clue.io/

Up-regulated or higher (57):
- ABCC3 (ATP binding cassette subfamily C member 3)
- AKAP13 (A-kinase anchoring protein 13)
- ALMS1 (ALMS1 centrosome and basal body associated protein)
- AMPH (amphiphysin)
- ARHGAP28 (Rho GTPase activating protein 28)
- ASXL2 (ASXL transcriptional regulator 2)
- ATG13 (autophagy related 13)
- ATP2B2 (ATPase plasma membrane Ca2+ transporting 2)
- ATXN7L1 (ataxin 7 like 1)
- AZGP1P1 (AZGP1 pseudogene 1)
- C5 (complement C5)
- CCDC25 (coiled-coil domain containing 25)
- CCNC (cyclin C)
- CCR3 (C-C motif chemokine receptor 3)
- CD44 (CD44 molecule (IN blood group))
- CENPN (centromere protein N)
- CEP170 (centrosomal protein 170)
- CPNE6 (copine 6)
- CREM (cAMP responsive element modulator)
- CYP2E1 (cytochrome P450 family 2 subfamily E member 1)
- DNAI2 (dynein axonemal intermediate chain 2)
- EDA2R (ectodysplasin A2 receptor)
- EHD3 (EH domain containing 3)
- ERC2 (ELKS/RAB6-interacting/CAST family member 2)
- FGFR4 (fibroblast growth factor receptor 4)
- GARRE1 (granule associated Rac and RHOG effector 1)
- GNRHR (gonadotropin releasing hormone receptor)
- GPRASP3 (G protein-coupled receptor associated sorting protein family member 3)
- HDGFL3 (HDGF like 3)
- HGD (homogentisate 1,2-dioxygenase)
- IFT122 (intraflagellar transport 122)
- IGHA1 (immunoglobulin heavy constant alpha 1)
- IGSF3 (immunoglobulin superfamily member 3)
- IREB2 (iron responsive element binding protein 2)
- ITGA8 (integrin subunit alpha 8)
- KATNA1 (katanin catalytic subunit A1)
- MAP4K5 (mitogen-activated protein kinase kinase kinase kinase 5)
- MSX1 (msh homeobox 1)
- NALF2 (NALCN channel auxiliary factor 2)
- NOP16 (NOP16 nucleolar protein)
- NRP2 (neuropilin 2)
- PDS5A (PDS5 cohesin associated factor A)
- PLXDC1 (plexin domain containing 1)
- PLXNA1 (plexin A1)
- PSG3 (pregnancy specific beta-1-glycoprotein 3)
- RFPL2 (ret finger protein like 2)
- RFX1 (regulatory factor X1)
- RPL18 (ribosomal protein L18)
- SIKE1 (suppressor of IKBKE 1)
- SLC22A1 (solute carrier family 22 member 1)
- SLC38A6 (solute carrier family 38 member 6)
- SLC3A2 (solute carrier family 3 member 2)
- SMYD3 (SET and MYND domain containing 3)
- SOD2 (superoxide dismutase 2)
- SPINK2 (serine peptidase inhibitor Kazal type 2)
- SSTR3 (somatostatin receptor 3)
- STX1A (syntaxin 1A)

Down-regulated or lower (28):
- ANKRD12 (ankyrin repeat domain 12)
- ARHGAP25 (Rho GTPase activating protein 25)
- ASS1 (argininosuccinate synthase 1)
- ATG3 (autophagy related 3)
- ATP2A3 (ATPase sarcoplasmic/endoplasmic reticulum Ca2+ transporting 3)
- ATP5PD (ATP synthase peripheral stalk subunit d)
- BAIAP2 (BAR/IMD domain containing adaptor protein 2)
- BMAL1 (basic helix-loop-helix ARNT like 1)
- BZW1 (basic leucine zipper and W2 domains 1)
- CACNB1 (calcium voltage-gated channel auxiliary subunit beta 1)
- CAPN1 (calpain 1)
- CD81 (CD81 molecule)
- COPE (coat protein complex I subunit epsilon)
- COPS8 (COP9 signalosome subunit 8)
- DIPK1A (divergent protein kinase domain 1A)
- EIF4ENIF1 (eukaryotic translation initiation factor 4E nuclear import factor 1)
- FTSJ1 (FtsJ RNA 2'-O-methyltransferase 1)
- GATA3 (GATA binding protein 3)
- GNG5 (G protein subunit gamma 5)
- HFE (homeostatic iron regulator)
- LDAH (lipid droplet associated hydrolase)
- LINC01565 (long independently transcribed non-coding RNA 1565)
- OR10J1 (olfactory receptor family 10 subfamily J member 1)
- PCLAF (PCNA clamp associated factor)
- PPP1CA (protein phosphatase 1 catalytic subunit alpha)
- PPWD1 (peptidylprolyl isomerase domain and WD repeat containing 1)
- RAD50 (RAD50 double strand break repair protein)
- VIPAS39 (VPS33B interacting protein, apical-basolateral polarity regulator, spe-39 homolog)
